# AD-70-LA75_10uM

Organism: Homo sapiens
Source: Harmonizome dataset NIBR DRUG-seq U2OS MoA Box Gene Expression Profiles
Set type: drug perturbation
Association: gene-drug perturbation associations by differential expression of gene following drug perturbation
Measurement: gene expression by RNA-seq

Dose=10uM, Thiotepa, DNA alkylating agent;Cytochrome P450 Oxidase Inhibitors targeting CYP2B6, CYP2A6 (Novartis, 5453)

Increased expression (4):
RPS16, RPL18A, RPS18, ZNF433

Decreased expression (3):
- PPIH (peptidylprolyl isomerase H)
- VPS29 (VPS29 retromer complex component)
- CCNG1 (cyclin G1)

Link: https://pubchem.ncbi.nlm.nih.gov/compound/5453
